FOXL1
Homo sapiens, Harmonizome dataset CM4AI KOLF21J CRISPRi Gene Perturbation Atlas

forkhead box L1. This gene encodes a member of the forkhead/winged helix-box (FOX) family of transcription factors. FOX transcription factors are characterized by a distinct DNA-binding forkhead domain and play critical roles in the regulation of multiple processes including metabolism, cell proliferation and gene expression during ontogenesis. [provided by RefSeq, Nov 2012] (NCBI Entrez Gene Database, 2300)

Set type: gene perturbation
Association: gene-gene perturbation associations by differential expression of gene A following perturbation of gene B
Measurement: gene expression by RNA-seq

Increased expression (295):
CHRNG, NME5, GJB3, KCNJ4, KCNJ1, DSG3, PDE7B, PAX3, CEP295NL, NFAM1, TLX2, FLI1, KCNRG, REN, SLC25A47, TBX15, ZSCAN5B, IGFL4, CD19, MC4R, MAGEA6, MUC6, TSGA13, NDST4, EPPIN,
FOXA2, BTLA, DGAT2L6, CAPNS2, SLC39A4, SERF1A, RFPL3, RNF39, MAS1, HIC1, NWD2, SPAG8, TP53INP2, STAP1, SGCA, CCDC87, RBP4, GALP, APOA5, GPD1, CSNK2A3, HMX2, HCST, SPNS2, RGPD4,
SLC28A2, CELA1, TTLL8, CRYGN, ATOH1, TAS2R19, TRPC5OS, LGALS9, CPLX4, SP5, OR14A2, CD93, LOC122394732, YIPF7, GPX6, AANAT, VN1R1, PLN, AHNAK2, TCERG1L, ASB11, OR9G4, STX11, SPRR2B, FMOD,
TMPRSS4, VSIR, LOC122539214, LOC124900192, COXFA4L2, PNMA6F, THSD8, WASL-DT, KIF1C-AS1, MAP3K4-AS1, LOC124902436, H3C13, GARIN6, ERFE, BNIP5, PLAAT2, TNFSF8, TMEM40, LGSN, ANXA10, GOLGA6L4, ESM1, ZBTB16, PCDHB11, HHEX,
OR2A25, CYP26C1, P2RY8, GPR4, PIGR, CFHR4, LDHD, ANXA13, NPIPB9, TAS1R1, DDTL, STARD6, BLNK, C7orf57, SBSN, PABPC3, S100B, GJD3, CREB3L3, SLC9A2, NHLRC4, OR2A12, SLC6A18, GGN, TFAP2A,
AQP9, CRYBB3, CLRN1, CYSLTR1, F11, FAM163A, MOBP, FAM177B, CD5L, HMGB4, C11orf97, NXF2B, PIH1D2, FNDC9, KCNK4, MRLN, CT55, CDC20B, CSTA, TSPAN19, CST7, DQX1, NKX6-2, FLRT3, CSDC2,
TREH, OTOP3, C8orf89, OTOP2, PNLIP, EGR1, EGR2, VAV1, AMH, ITGB7, OCM, P2RX2, GPR62, ISL1, NPBWR1, PLCD4, TCP11X1, TRIM50, TRIM55, ENTPD3, APBB1IP, EVPLL, HSD11B1, VWA7, C8G,
KCNA5, DMRTC2, PTPN7, RIN1, TSKS, ADRA2A, CD8A, SYT5, ZBED6, OR56B1, FGF10, CYP4Z1, RGPD5, GABRG1, ITGA8, ITGAL, DNAH8, BANF2, CFB, IFITM10, SLC38A11, SPDYE2B, PPP1R3G, GREM1, GOLGA8H,
POTEF, PRND, CMTM5, GBX2, LMX1A, BATF2, CLEC18B, CCNA1, TM4SF19, NCR3LG1, PTGDR, OR7G2, POTEI, C22orf31, MORC1, TMIGD3, AVIL, IGSF22, MUC16, TWIST2, ZNF112, C3orf49, NPSR1, CACNA1I, BTNL9,
PAPSS1, STK32C, PHACTR1, ADRB2, SIK1, DLG2, OSCP1, APCDD1, IFT46, FDFT1, TRIOBP, FAM216A, CHCHD10, IFT70A, PNMA8C, LDLRAD2, DNAI1, PTGER3, CXCL17, TMPRSS11E, ARL11, PCDHA1, HLA-DPA1, GTF2A1L, CST6,
ZNF404, GPATCH8, ANKRD18A, SPATA16, GTPBP1, ORC3, GFOD1, HNRNPD, BST2, PHLDB3, CYP46A1, POLE2, VIM, TUBA1A, APBA1, GLCCI1, CAMKMT, LYPD5, CCDC92, ZNF574, KNSTRN, POMZP3, TENM4, IGF1R, SLC6A6,
NPHP3, RNASEK, SVBP, UBB, ANAPC7, GPD2, INAVA, TAGLN2, MAPK10, TIMM8B, SUOX, KLHL20, TRAF4, GALNT10, CEL, TMEM248, BLOC1S1, VIRMA, RPL6, PDE1A

Decreased expression (123):
- MEIG1 (meiosis/spermiogenesis associated 1)
- BHLHA9 (basic helix-loop-helix family member a9)
- LDHAL6A (lactate dehydrogenase A like 6A)
- CD79B (CD79b molecule)
- TNFRSF19 (TNF receptor superfamily member 19)
- RPA4 (replication protein A4)
- DPF3 (double PHD fingers 3)
- GJA9 (gap junction protein alpha 9)
- SPOCK2 (SPARC (osteonectin), cwcv and kazal like domains proteoglycan 2)
- PPEF1 (protein phosphatase with EF-hand domain 1)
- CLCF1 (cardiotrophin like cytokine factor 1)
- DPEP1 (dipeptidase 1)
- COL5A3 (collagen type V alpha 3 chain)
- PNCK (pregnancy up-regulated nonubiquitous CaM kinase)
- FLNC (filamin C)
- AVP (arginine vasopressin)
- ICAM4 (intercellular adhesion molecule 4 (Landsteiner-Wiener blood group))
- CCR10 (C-C motif chemokine receptor 10)
- EFCAB9 (EF-hand calcium binding domain 9)
- PDE1B (phosphodiesterase 1B)
- GJD2 (gap junction protein delta 2)
- ALX3 (ALX homeobox 3)
- LINGO3 (leucine rich repeat and Ig domain containing 3)
- MISP3 (MISP family member 3)
- EPHA8 (EPH receptor A8)
- GUCY1B1 (guanylate cyclase 1 soluble subunit beta 1)
- FANK1 (fibronectin type III and ankyrin repeat domains 1)
- TEX29 (testis expressed 29)
- CNTN3 (contactin 3)
- ZFP92 (ZFP92 zinc finger protein)
- LHFPL7 (LHFPL tetraspan subfamily member 7)
- SIAH3 (siah E3 ubiquitin protein ligase family member 3)
- NPC1 (NPC intracellular cholesterol transporter 1)
- CIMAP1D (CIMAP1 family member D)
- CDH26 (cadherin 26)
- FGD1 (FYVE, RhoGEF and PH domain containing 1)
- XIAP (X-linked inhibitor of apoptosis)
- ZNF280D (zinc finger protein 280D)
- HS6ST1 (heparan sulfate 6-O-sulfotransferase 1)
- TGOLN2 (trans-golgi network protein 2)
- MPZL2 (myelin protein zero like 2)
- ICAM1 (intercellular adhesion molecule 1)
- COA4 (cytochrome c oxidase assembly factor 4 homolog)
- TRAPPC13 (trafficking protein particle complex subunit 13)
- ATAD1 (ATPase family AAA domain containing 1)
- YWHAG (tyrosine 3-monooxygenase/tryptophan 5-monooxygenase activation protein gamma)
- MMP2 (matrix metallopeptidase 2)
- MTNAP1 (mitochondrial nucleoid associated protein 1)
- A4GALT (alpha 1,4-galactosyltransferase (P1PK blood group))
- SETDB2 (SET domain bifurcated histone lysine methyltransferase 2)
- PTS (6-pyruvoyltetrahydropterin synthase)
- FLAD1 (flavin adenine dinucleotide synthetase 1)
- KCNB1 (potassium voltage-gated channel subfamily B member 1)
- LNP1 (leukemia NUP98 fusion partner 1)
- POMT2 (protein O-mannosyltransferase 2)
- ILDR1 (immunoglobulin like domain containing receptor 1)
- SAE1 (SUMO1 activating enzyme subunit 1)
- HTR2C (5-hydroxytryptamine receptor 2C)
- ANKRD13C (ankyrin repeat domain 13C)
- MINPP1 (multiple inositol-polyphosphate phosphatase 1)
- HSP90B1 (heat shock protein 90 beta family member 1)
- RGS20 (regulator of G protein signaling 20)
- CASR (calcium sensing receptor)
- PTAFR (platelet activating factor receptor)
- IBA57 (iron-sulfur cluster assembly factor IBA57)
- PDZD4 (PDZ domain containing 4)
- ERV3-1 (endogenous retrovirus group 3 member 1, envelope)
- INO80B (INO80 complex subunit B)
- H2BC14 (H2B clustered histone 14)
- PKNOX2 (PBX/knotted 1 homeobox 2)
- USP7 (ubiquitin specific peptidase 7)
- CDK17 (cyclin dependent kinase 17)
- CNEP1R1 (CTD nuclear envelope phosphatase 1 regulatory subunit 1)
- JAK1 (Janus kinase 1)
- SRD5A1 (steroid 5 alpha-reductase 1)
- YEATS2 (YEATS domain containing 2)
- ATF6 (activating transcription factor 6)
- ATP6V0E2 (ATPase H+ transporting V0 subunit e2)
- STXBP4 (syntaxin binding protein 4)
- VPS37C (VPS37C subunit of ESCRT-I)
- APOBEC3D (apolipoprotein B mRNA editing enzyme catalytic subunit 3D)
- CERT1 (ceramide transporter 1)
- AOX1 (aldehyde oxidase 1)
- NUDCD1 (NudC domain containing 1)
- MID1 (midline 1)
- PEX3 (peroxisomal biogenesis factor 3)
- GRIN2B (glutamate ionotropic receptor NMDA type subunit 2B)
- NEB (nebulin)
- ATM (ATM serine/threonine kinase)
- ETFRF1 (electron transfer flavoprotein regulatory factor 1)
- TCF20 (transcription factor 20)
- ZNF668 (zinc finger protein 668)
- DCAF7 (DDB1 and CUL4 associated factor 7)
- FAM13C (family with sequence similarity 13 member C)
- LPAR6 (lysophosphatidic acid receptor 6)
- EXD1 (exonuclease 3'-5' domain containing 1)
- XRCC4 (X-ray repair cross complementing 4)
- SAMSN1 (SAM domain, SH3 domain and nuclear localization signals 1)
- EOLA2 (endothelium and lymphocyte associated ASCH domain 2)
- DMC1 (DNA meiotic recombinase 1)
- MPZ (myelin protein zero)
- H2AC21 (H2A clustered histone 21)
- SCAMP1 (secretory carrier membrane protein 1)
- AP5M1 (adaptor related protein complex 5 subunit mu 1)
- RINL (Ras and Rab interactor like)
- SNX27 (sorting nexin 27)
- NAP1L1 (nucleosome assembly protein 1 like 1)
- GPX7 (glutathione peroxidase 7)
- FGD4 (FYVE, RhoGEF and PH domain containing 4)
- SMAD3 (SMAD family member 3)
- NOS1 (nitric oxide synthase 1)
- EIF1B (eukaryotic translation initiation factor 1B)
- GALNT6 (polypeptide N-acetylgalactosaminyltransferase 6)
- APPBP2 (amyloid beta precursor protein binding protein 2)
- TRIM44 (TRIM family member 44)
- DGKK (diacylglycerol kinase kappa)
- ATP5IF1 (ATP synthase inhibitory factor subunit 1)
- KDR (kinase insert domain receptor)
- IGF2R (insulin like growth factor 2 receptor)
- ZNHIT3 (zinc finger HIT-type containing 3)
- TMEM35A (transmembrane protein 35A)
- OTUD1 (OTU deubiquitinase 1)
- USP54 (ubiquitin specific peptidase 54)
